CPC014 HT29 6H-s1527-10.0
Homo sapiens, Enrichr library LINCS L1000 Chem Pert

Set type: genes differentially expressed after treatment with a drug or compound
Resource: https://clue.io/

Up-regulated or higher (86):
- ABCA5 (ATP binding cassette subfamily A member 5)
- ABCA6 (ATP binding cassette subfamily A member 6)
- ACTG1 (actin gamma 1)
- ADCYAP1 (adenylate cyclase activating polypeptide 1)
- ADH5 (alcohol dehydrogenase 5 (class III), chi polypeptide)
- AGL (amylo-alpha-1,6-glucosidase and 4-alpha-glucanotransferase)
- AKR1B1 (aldo-keto reductase family 1 member B)
- AMDHD2 (amidohydrolase domain containing 2)
- ANKRA2 (ankyrin repeat family A member 2)
- APMAP (adipocyte plasma membrane associated protein)
- APOE (apolipoprotein E)
- ARHGAP28 (Rho GTPase activating protein 28)
- ATOX1 (antioxidant 1 copper chaperone)
- ATP2B1 (ATPase plasma membrane Ca2+ transporting 1)
- ATP5F1D (ATP synthase F1 subunit delta)
- ATXN2L (ataxin 2 like)
- BAP1 (BRCA1 associated deubiquitinase 1)
- BATF (basic leucine zipper ATF-like transcription factor)
- BLVRB (biliverdin reductase B)
- BMP10 (bone morphogenetic protein 10)
- BTN2A2 (butyrophilin subfamily 2 member A2)
- C1orf35 (chromosome 1 open reading frame 35)
- C1QA (complement C1q A chain)
- C1QB (complement C1q B chain)
- CA12 (carbonic anhydrase 12)
- CACNG4 (calcium voltage-gated channel auxiliary subunit gamma 4)
- CACNG5 (calcium voltage-gated channel auxiliary subunit gamma 5)
- CALU (calumenin)
- CASP1 (caspase 1)
- CCR9 (C-C motif chemokine receptor 9)
- CDC14B (cell division cycle 14B)
- CDC40 (cell division cycle 40)
- CENPS (centromere protein S)
- CEP131 (centrosomal protein 131)
- CEP72 (centrosomal protein 72)
- CFH (complement factor H)
- CHRNA4 (cholinergic receptor nicotinic alpha 4 subunit)
- CLN8 (CLN8 transmembrane ER and ERGIC protein)
- COL1A1 (collagen type I alpha 1 chain)
- CPN2 (carboxypeptidase N subunit 2)
- CTBP2 (C-terminal binding protein 2)
- CYP4A11 (cytochrome P450 family 4 subfamily A member 11)
- DKK3 (dickkopf Wnt signaling pathway inhibitor 3)
- DMWD (DM1 locus, WD repeat containing)
- DNAI2 (dynein axonemal intermediate chain 2)
- DSG2 (desmoglein 2)
- DTX2 (deltex E3 ubiquitin ligase 2)
- EDEM3 (ER degradation enhancing alpha-mannosidase like protein 3)
- ENPP1 (ectonucleotide pyrophosphatase/phosphodiesterase 1)
- EPHA3 (EPH receptor A3)
- EPOR (erythropoietin receptor)
- EPS8L1 (EPS8 signaling adaptor L1)
- EZH2 (enhancer of zeste 2 polycomb repressive complex 2 subunit)
- FGF5 (fibroblast growth factor 5)
- GABRA3 (gamma-aminobutyric acid type A receptor subunit alpha3)
- GGA2 (golgi associated, gamma adaptin ear containing, ARF binding protein 2)
- GM2A (ganglioside GM2 activator)
- HEBP1 (heme binding protein 1)
- HLA-C (major histocompatibility complex, class I, C)
- HLA-DRA (major histocompatibility complex, class II, DR alpha)
- HLF (HLF transcription factor, PAR bZIP family member)
- HLTF (helicase like transcription factor)
- HNRNPAB (heterogeneous nuclear ribonucleoprotein A/B)
- HOMER2 (homer scaffold protein 2)
- HTR5A (5-hydroxytryptamine receptor 5A)
- IFNW1 (interferon omega 1)
- ITGB3BP (integrin subunit beta 3 binding protein)
- JPT2 (Jupiter microtubule associated homolog 2)
- LRRC14 (leucine rich repeat containing 14)
- NAXD (NAD(P)HX dehydratase)
- NFATC3 (nuclear factor of activated T cells 3)
- NOTCH1 (notch receptor 1)
- NOX4 (NADPH oxidase 4)
- NOX5 (NADPH oxidase 5)
- OR2B2 (olfactory receptor family 2 subfamily B member 2)
- PIGB (phosphatidylinositol glycan anchor biosynthesis class B)
- PLEKHH3 (pleckstrin homology, MyTH4 and FERM domain containing H3)
- PNMA2 (PNMA family member 2)
- RAC2 (Rac family small GTPase 2)
- SH3BP5 (SH3 domain binding protein 5)
- SYK (spleen associated tyrosine kinase)
- TCERG1 (transcription elongation regulator 1)
- TMEM230 (transmembrane protein 230)
- UBE2J1 (ubiquitin conjugating enzyme E2 J1)
- VAV3 (vav guanine nucleotide exchange factor 3)
- WASHC4 (WASH complex subunit 4)

Down-regulated or lower (35):
- AICDA (activation induced cytidine deaminase)
- MAP2K2 (mitogen-activated protein kinase kinase 2)
- NPY6RP (neuropeptide Y receptor Y6, pseudogene)
- CEP104 (centrosomal protein 104)
- C19orf53 (chromosome 19 open reading frame 53)
- GATA3 (GATA binding protein 3)
- NBR1 (NBR1 autophagy cargo receptor)
- ABCE1 (ATP binding cassette subfamily E member 1)
- MAPKAPK2 (MAPK activated protein kinase 2)
- NCR3 (natural cytotoxicity triggering receptor 3)
- GFPT1 (glutamine--fructose-6-phosphate transaminase 1)
- PAGR1 (PAXIP1 associated glutamate rich protein 1)
- EFCAB14 (EF-hand calcium binding domain 14)
- ECEL1 (endothelin converting enzyme like 1)
- MPP3 (MAGUK p55 scaffold protein 3)
- KCNK15 (potassium two pore domain channel subfamily K member 15)
- APRT (adenine phosphoribosyltransferase)
- SKIC2 (SKI2 subunit of superkiller complex)
- GTF2E2 (general transcription factor IIE subunit 2)
- NOS3 (nitric oxide synthase 3)
- CEP57 (centrosomal protein 57)
- ATXN7L1 (ataxin 7 like 1)
- KIF18B (kinesin family member 18B)
- PTPRJ (protein tyrosine phosphatase receptor type J)
- CDK10 (cyclin dependent kinase 10)
- BABAM2 (BRISC and BRCA1 A complex member 2)
- OXCT1 (3-oxoacid CoA-transferase 1)
- MTMR7 (myotubularin related protein 7)
- ZNF821 (zinc finger protein 821)
- ANK2 (ankyrin 2)
- AURKA (aurora kinase A)
- PLCB3 (phospholipase C beta 3)
- MEIS3P1 (Meis homeobox 3 pseudogene 1)
- IL16 (interleukin 16)
- ADRA1A (adrenoceptor alpha 1A)
